BA-28-JD87_0.01uM
Homo sapiens, Harmonizome dataset NIBR DRUG-seq U2OS MoA Box Gene Expression Profiles

Dose=0.01uM, Imatinib, Abl Kinase Inhibitors;Bcr-Abl Kinase Inhibitors;Inhibitors of Signal Transduction Pathways targeting ABL1, DDR1, KIT, PDGFRA, PDGFRB, PPARG (Novartis, 5291)

Link: https://pubchem.ncbi.nlm.nih.gov/compound/5291
Set type: drug perturbation
Association: gene-drug perturbation associations by differential expression of gene following drug perturbation
Measurement: gene expression by RNA-seq

Increased expression (3):
- PPDPF (pancreatic progenitor cell differentiation and proliferation factor)
- RPL31 (ribosomal protein L31)
- RHOG (ras homolog family member G)

Decreased expression (2):
- ABHD16A (abhydrolase domain containing 16A, phospholipase)
- ALAS1 (5'-aminolevulinate synthase 1)
